Set: Cloprostenol
Species: Homo sapiens
Database: Harmonizome dataset DeepCoverMOA Drug Mechanisms of Action
Link: https://pubchem.ncbi.nlm.nih.gov/compound/5311053
Set type: drug perturbation
Association: gene-small molecule associations by differential expression of gene following small molecule perturbation
Measurement: protein expression by mass spectrometry

High expression (100):
- KLHL23 (kelch like family member 23)
- HBB (hemoglobin subunit beta)
- TTC39A (tetratricopeptide repeat domain 39A)
- SNX8 (sorting nexin 8)
- ENKD1 (enkurin domain containing 1)
- TTN (titin)
- C12orf60 (chromosome 12 open reading frame 60)
- ALG13 (ALG13 UDP-N-acetylglucosaminyltransferase subunit)
- GPS2 (G protein pathway suppressor 2)
- RWDD4 (RWD domain containing 4)
- MARVELD3 (MARVEL domain containing 3)
- VWDE (von Willebrand factor D and EGF domains)
- DNPH1 (2'-deoxynucleoside 5'-phosphate N-hydrolase 1)
- CTNND2 (catenin delta 2)
- ADISSP (adipose secreted signaling protein)
- KMT2B (lysine methyltransferase 2B)
- CELSR3 (cadherin EGF LAG seven-pass G-type receptor 3)
- KHDRBS1 (KH RNA binding domain containing, signal transduction associated 1)
- AGAP2 (ArfGAP with GTPase domain, ankyrin repeat and PH domain 2)
- PRPS1 (phosphoribosyl pyrophosphate synthetase 1)
- WNT10B (Wnt family member 10B)
- LRP5 (LDL receptor related protein 5)
- HNRNPA2B1 (heterogeneous nuclear ribonucleoprotein A2/B1)
- ISOC2 (isochorismatase domain containing 2)
- NMNAT3 (nicotinamide nucleotide adenylyltransferase 3)
- ZNF184 (zinc finger protein 184)
- PEX1 (peroxisomal biogenesis factor 1)
- EIF3C (eukaryotic translation initiation factor 3 subunit C)
- STING1 (stimulator of interferon response cGAMP interactor 1)
- CDIPT (CDP-diacylglycerol--inositol 3-phosphatidyltransferase)
- BET1 (Bet1 golgi vesicular membrane trafficking protein)
- RAD1 (RAD1 checkpoint DNA exonuclease)
- MAP3K3 (mitogen-activated protein kinase kinase kinase 3)
- CEP89 (centrosomal protein 89)
- PAK5 (p21 (RAC1) activated kinase 5)
- ZDHHC3 (zDHHC palmitoyltransferase 3)
- GFOD2 (Gfo/Idh/MocA-like oxidoreductase domain containing 2)
- DGKE (diacylglycerol kinase epsilon)
- ACTL8 (actin like 8)
- GALNT5 (polypeptide N-acetylgalactosaminyltransferase 5)
- FPGS (folylpolyglutamate synthase)
- ANKRD16 (ankyrin repeat domain 16)
- TRAPPC2 (trafficking protein particle complex subunit 2)
- MT-ATP6 (mitochondrially encoded ATP synthase 6)
- IFITM3 (interferon induced transmembrane protein 3)
- FANCM (FA complementation group M)
- ITPRIPL1 (ITPRIP like 1)
- EPHB3 (EPH receptor B3)
- MANEA (mannosidase endo-alpha)
- PANK1 (pantothenate kinase 1)
- CNBP (CCHC-type zinc finger nucleic acid binding protein)
- F8A1 (coagulation factor VIII associated 1)
- ZNF7 (zinc finger protein 7)
- TMEM231 (transmembrane protein 231)
- FAM162A (family with sequence similarity 162 member A)
- ABCA12 (ATP binding cassette subfamily A member 12)
- TMEM38B (transmembrane protein 38B)
- TMEM14C (transmembrane protein 14C)
- SESTD1 (SEC14 and spectrin domain containing 1)
- NPHP4 (nephrocystin 4)
- CNIH4 (cornichon family member 4)
- RPL30 (ribosomal protein L30)
- TMEM160 (transmembrane protein 160)
- MAIP1 (matrix AAA peptidase interacting protein 1)
- SUMO1 (small ubiquitin like modifier 1)
- ARHGAP22 (Rho GTPase activating protein 22)
- ST6GALNAC4 (ST6 N-acetylgalactosaminide alpha-2,6-sialyltransferase 4)
- SDHAF3 (succinate dehydrogenase complex assembly factor 3)
- PRR5 (proline rich 5)
- SEMA3B (semaphorin 3B)
- DISP2 (dispatched RND transporter family member 2)
- HYLS1 (HYLS1 centriolar and ciliogenesis associated)
- COX16 (cytochrome c oxidase assembly factor COX16)
- CTBP1 (C-terminal binding protein 1)
- SHQ1 (SHQ1, H/ACA ribonucleoprotein assembly factor)
- REV3L (REV3 like, DNA directed polymerase zeta catalytic subunit)
- RPS27L (ribosomal protein S27 like)
- CTTN (cortactin)
- PCTP (phosphatidylcholine transfer protein)
- BTF3 (basic transcription factor 3)
- SUGCT (succinyl-CoA:glutarate-CoA transferase)
- ZNF608 (zinc finger protein 608)
- COMMD2 (COMM domain containing 2)
- ZNF526 (zinc finger protein 526)
- ACTN3 (actinin alpha 3)
- EEPD1 (endonuclease/exonuclease/phosphatase family domain containing 1)
- CEP57 (centrosomal protein 57)
- ICA1L (islet cell autoantigen 1 like)
- CEP68 (centrosomal protein 68)
- DOP1A (DOP1 leucine zipper like protein A)
- ZC3HAV1L (ZC3HAV1 like)
- GPRC5B (G protein-coupled receptor class C group 5 member B)
- USP19 (ubiquitin specific peptidase 19)
- RFX3 (regulatory factor X3)
- TMEM39B (transmembrane protein 39B)
- DHRS11 (dehydrogenase/reductase 11)
- SLC25A52 (solute carrier family 25 member 52)
- RPL14 (ribosomal protein L14)
- MIS12 (MIS12 kinetochore complex component)
- RPS21 (ribosomal protein S21)

Low expression (100):
- SBSN (suprabasin)
- PECR (peroxisomal trans-2-enoyl-CoA reductase)
- AZGP1 (alpha-2-glycoprotein 1, zinc-binding)
- PLA2G12A (phospholipase A2 group XIIA)
- IGFBP5 (insulin like growth factor binding protein 5)
- IGF1R (insulin like growth factor 1 receptor)
- BCL6 (BCL6 transcription repressor)
- TIMP3 (TIMP metallopeptidase inhibitor 3)
- MERTK (MER proto-oncogene, tyrosine kinase)
- ZNF200 (zinc finger protein 200)
- CYP4F22 (cytochrome P450 family 4 subfamily F member 22)
- RPE (ribulose-5-phosphate-3-epimerase)
- CLIC6 (CLIC family member 6)
- LSM5 (LSM5 homolog, U6 small nuclear RNA and mRNA degradation associated)
- POLH (DNA polymerase eta)
- CRIM1 (cysteine rich transmembrane BMP regulator 1)
- ZBED5 (zinc finger BED-type containing 5)
- LASP1 (LIM and SH3 protein 1)
- F2R (coagulation factor II thrombin receptor)
- CBR3 (carbonyl reductase 3)
- DOLPP1 (dolichyldiphosphatase 1)
- CUL9 (cullin 9)
- MT1F (metallothionein 1F)
- SLC30A1 (solute carrier family 30 member 1)
- PAH (phenylalanine hydroxylase)
- TTC39B (tetratricopeptide repeat domain 39B)
- TFPI (tissue factor pathway inhibitor)
- PPP1R11 (protein phosphatase 1 regulatory inhibitor subunit 11)
- EEF1A1 (eukaryotic translation elongation factor 1 alpha 1)
- ZC3H6 (zinc finger CCCH-type containing 6)
- ZDHHC8 (zDHHC palmitoyltransferase 8)
- ZBTB41 (zinc finger and BTB domain containing 41)
- ZG16B (zymogen granule protein 16B)
- IL10RB (interleukin 10 receptor subunit beta)
- WWC3 (WWC family member 3)
- SYN1 (synapsin I)
- KLHL18 (kelch like family member 18)
- IFT22 (intraflagellar transport 22)
- ARFGEF3 (ARFGEF family member 3)
- DDX60 (DExD/H-box helicase 60)
- CABLES2 (Cdk5 and Abl enzyme substrate 2)
- AGPAT2 (1-acylglycerol-3-phosphate O-acyltransferase 2)
- CMC1 (C-X9-C motif containing 1)
- RUNDC1 (RUN domain containing 1)
- TMEM260 (transmembrane protein 260)
- CES3 (carboxylesterase 3)
- TXNDC15 (thioredoxin domain containing 15)
- MRPL12 (mitochondrial ribosomal protein L12)
- COQ7 (coenzyme Q7, hydroxylase)
- SERINC1 (serine incorporator 1)
- TECPR1 (tectonin beta-propeller repeat containing 1)
- ENO1 (enolase 1)
- PTMA (prothymosin alpha)
- DCHS1 (dachsous cadherin-related 1)
- SS18L1 (SS18L1 subunit of BAF chromatin remodeling complex)
- RABIF (RAB interacting factor)
- SLC25A46 (solute carrier family 25 member 46)
- NDFIP2 (Nedd4 family interacting protein 2)
- ABRACL (ABRA C-terminal like)
- MORC4 (MORC family CW-type zinc finger 4)
- UBE3B (ubiquitin protein ligase E3B)
- DBI (diazepam binding inhibitor, acyl-CoA binding protein)
- SH3BP5L (SH3 binding domain protein 5 like)
- NEIL1 (nei like DNA glycosylase 1)
- ZNF414 (zinc finger protein 414)
- SLC44A2 (solute carrier family 44 member 2 (CTL2 blood group))
- RITA1 (RBPJ interacting and tubulin associated 1)
- TMSB10 (thymosin beta 10)
- MT1L (metallothionein 1L (pseudogene))
- ETNK2 (ethanolamine kinase 2)
- NPHP1 (nephrocystin 1)
- APOBEC3G (apolipoprotein B mRNA editing enzyme catalytic subunit 3G)
- ZNF611 (zinc finger protein 611)
- SRSF9 (serine and arginine rich splicing factor 9)
- ZNF616 (zinc finger protein 616)
- CDC42EP2 (CDC42 effector protein 2)
- ABLIM2 (actin binding LIM protein family member 2)
- C1orf52 (chromosome 1 open reading frame 52)
- TUSC2 (tumor suppressor 2, mitochondrial calcium regulator)
- CHTF8 (chromosome transmission fidelity factor 8)
- UBE2G2 (ubiquitin conjugating enzyme E2 G2)
- DIPK1A (divergent protein kinase domain 1A)
- RPGRIP1L (RPGRIP1 like)
- VCF1 (VCP nuclear cofactor family member 1)
- PDCD5 (programmed cell death 5)
- FBXO17 (F-box protein 17)
- DIABLO (diablo IAP-binding mitochondrial protein)
- JPT1 (Jupiter microtubule associated homolog 1)
- ULBP3 (UL16 binding protein 3)
- SUMF2 (sulfatase modifying factor 2)
- ELK3 (ETS transcription factor ELK3)
- MYO15A (myosin XVA)
- UFC1 (ubiquitin-fold modifier conjugating enzyme 1)
- POMP (proteasome maturation protein)
- WHR1 (winged helix repair factor 1)
- ATP13A2 (ATPase cation transporting 13A2)
- ADIRF (adipogenesis regulatory factor)
- DTNB (dystrobrevin beta)
- DPY19L2 (dpy-19 like 2)
- DEPDC1B (DEP domain containing 1B)
